Screen: Cell-essential genes in G477NS-Cas9
Species: Homo sapiens
Database: BioGRID ORCS
Description: Hit genes have a minimum BF of 3
Cells: G477NS-Cas9 (Glioblastoma Cell Line)
Setup: Timecourse, 14 Doublings
Phenotype: cell proliferation
Library: TKO (Toronto Knockout) v1 (CRISPRn, knockout, Cas9)
Format: Pool, negative selection
Genes scored: 16975
Analysis: BAGEL
Hit criterion: Score.1 (Bayes Factor) > 3.0
Study: MacLeod G (2019), PMID 30995489

Hits (1931):
TERF2, SSU72, INTS9, COPA, POLR1C, CIAO2B, PSMA5, NOP16, SRSF1, FARSB, DDX41, SARS1, TXNL4A, DBR1, XRN2, TSG101, RINT1, DHX15, UPF1, COPB1, SYS1, POLR2E, YJU2, CCT7, ANAPC4,
RPN1, ATP6V1A, POLR2A, VHL, TSR1, SRSF2, COPB2, RPL12, NLE1, SF3B5, PSMG3, CCT2, POP5, ARCN1, RRS1, SNAPC2, TICRR, POLR1A, CCND2, TRAPPC1, DCLRE1B, CHMP2A, ELP5, EFTUD2, YARS1,
POLR3A, RPA1, WNK1, PSMD11, SOX9, DYNC1H1, AURKB, RTEL1, XPO1, TBCD, KPNB1, NSMCE3, CDC16, UTP4, LTO1, FLII, ATP2A2, GTF3C5, KNL1, PSMB1, CEP57, TUBGCP2, EIF2B5, KIF23, RCC1,
CIT, DDX46, CUL1, DRAP1, ELP4, COPS6, IMP3, KIF11, HJURP, TBCC, NSF, RPS5, SAE1, RRM1, BUD31, CUL3, IMP4, RPL18, EIF2B1, RABGGTB, POLR2C, RBM25, PSMA1, ZNF407, SNW1,
EEF2, RMP64, TONSL, TRMT6, ISCU, MEPCE, GPKOW, NFS1, PDE4DIP, EIF4A3, CDC5L, PSMA7, NAPA, CENATAC, EIF6, SS18L2, CINP, CPSF2, ELL, RANGAP1, POLA2, ALG13, CCNA2, TAF1B, VPS28,
PCNA, PRPF19, CENPW, SNIP1, HAUS3, VCP, SRSF7, IARS1, EXOSC8, RFC4, RTF1, NCBP1, POLR2L, USP39, RBM28, AFG3L2, LRR1, NUP133, PSMD8, DHX37, SF1, NAA25, CDC37, LSM7, NARS1,
NCAPD2, CDK6, TDP2, POLR2H, POLR3K, SRP54, FTSJ3, PSMD3, RPN2, POLR1B, LARS1, SFSWAP, PSMD14, CTDP1, DDOST, POLD3, TOP1, ATP6V0C, PRMT5, SQLE, RNGTT, HYOU1, PSMC5, RACGAP1, GPS1,
UTP23, CHMP6, ANAPC5, PTPRZ1, CCNH, DALRD3, DDB1, CARD10, SF3B3, MCM3, INTS7, POLA1, SRBD1, NOL10, ATP5F1B, CEBPZ, TFB1M, WDR46, BYSL, SLU7, RPS19BP1, DDX18, RNF20, KTI12, MYBBP1A,
BUB3, MEAF6, EIF3K, PSMC2, RNF113A, VIRMA, SMC4, TUT1, POLE2, NKAP, VARS1, RIMKLA, TRMT5, PELO, PLK1, NVL, SRSF11, CDT1, ORC6, CCT3, MCM2, MED11, SLC7A6OS, FARSA, SNRNP48,
PSMB4, PODXL, EXOC3, WEE1, WDR43, TWNK, UTP18, CHMP4B, TINF2, COPRS, GTF3C1, UTP11, SOD1, CDC45, CCT4, TAF5, HSCB, NUDCD3, WDHD1, TRAPPC14, RTF2, NOP56, NOLC1, SRP72, RPS2,
CCT6A, PFDN2, RAE1, NSMCE4A, DONSON, NOL9, EXOSC6, SPDL1, NPAS3, ARMC7, RPL31, ZNF777, RACK1, DAD1, DDX27, CEP192, THEMIS2, SURF6, PUF60, MDN1, MRPS24, GINS3, ATP6V0B, DNTTIP2, UTP3,
DDX20, CIAO1, POLR1H, COG2, ZMAT5, HSPA9, PRPF38B, ALG1, OIP5, NCSTN, PES1, SF3B1, ALG2, NDUFAB1, DPAGT1, NOL7, POLR3F, DDX52, POC1B, NPAT, NAA10, TTI1, TUBG1, EIF2B2, ELP3,
LONP1, GINS2, GAB1, WDR55, DDX55, CDC123, P4HB, PAXBP1, IGF1R, PCID2, NOP14, MAK16, NUMA1, SNRPE, COPS3, CCND1, PNN, MED6, LUC7L3, EXOSC4, STARD5, TRAPPC11, PRC1, EXOC8, LRRC57,
CDC23, WDR77, BRCA1, EIF3G, SOCS3, ACTR10, GALK1, TARS1, TRAIP, CDC6, MRPL13, SECTM1, CDCA8, SNRNP70, CBLL1, TNPO3, EXOC1, METAP1, ZC3H8, SPINT1, COX10, CENPA, DKC1, FBXW7, TCP1,
XRN1, RBM34, INTS8, LIN52, SART1, VCF1, MCM6, FEN1, SMC5, MAP2K7, UBTF, OGT, TEX10, MAP4K2, ISG20L2, AKIRIN2, DOLK, ROMO1, AAMP, DGCR8, JUN, THAP1, METAP2, PDCD7, THOC2,
NDUFA6, NDUFA11, QARS1, PWP2, GRPEL1, NUP93, PSMA4, QRFP, SPTLC2, POP1, RNPC3, VPS25, AIRIM, FBXO2, EIF3I, ODR4, SPNS1, UFL1, RUVBL1, NRF1, CHERP, NUCLEOLIN, COG1, SACM1L, PPWD1,
CPSF3, WDR83, TNFRSF4, IFRD2, CENPM, TRAPPC4, HGS, CLTC, THG1L, GTF2E1, CTU2, ZSCAN20, SPCS3, CENPK, MRTO4, MPHOSPH10, FSCN2, ATP5F1D, TRIAP1, PCF11, DYNC1LI2, POLR3C, THOC5, MCM3AP, NHLRC2,
ACTL6A, BIRC5, GTF2H4, UBA2, MICAL3, ORC5, MTBP, HAUS5, DDX23, NOP2, PMPCA, THOC1, ZPR1, HNRNPH1, ANLN, H1-8, CDK13, PKIG, UBA3, ATP6V1B2, UBA5, SMG1, MYC, KAT8, CTR9,
RPP40, POLR3H, MRPS14, TMEM41B, HARS1, LSM11, HINFP, PHB2, S100PBP, INPP5B, PPY, PAK1IP1, RPL27A, RPP25L, BRIX1, RUVBL2, NOC3L, SLC25A47, HCFC1, NDUFS2, SIRT4, CSTF1, ZMIZ1, TIMM10, ERICH5,
DHDDS, FOXK1, PKMYT1, CPSF6, RHO, DDX39B, PRMT1, PTPA, CDK2, CTNNBIP1, SDE2, ECT2, MED18, TTC1, ANKRD11, WDR33, POLR2D, GNL2, EIF4ENIF1, CBX7, CROCC, CAB39, CDK9, U2AF2, PAFAH1B1,
RPL7, GBF1, ELP6, SPOUT1, UBA1, TMED10, BLM, U2SURP, EGFR, IARS2, INTS11, ELP1, PSMB6, METTL16, DDX6, USP36, RPP21, ALG11, RRP12, TRAPPC13, PFDN1, UST, SRRM1, RAD51C, NOC4L,
WDR5, KANSL3, EIF3A, GTF2B, PSMD1, PI4KA, MFN2, NCAPG, HECTD1, INTS6, ELL3, NAT10, PPP3R1, LAS1L, FLCN, LSG1, DHPS, WDR74, RPF1, TAF1A, OPA1, NDC80, RPL13, RFC2, TPX2,
XAB2, CD9, CFDP1, GUK1, TCP11, SMC3, DIMT1, EIF2S1, EIF3M, WDR75, IGIP, SPC24, OXLD1, RPL10, MRPL23, HAUS4, DIDO1, SIKE1, POLR3D, FASTK, CEP55, DYNLRB1, RPS6KC1, TTI2, CREB1,
YKT6, C20orf173, MICOS13, STX5, PSMB7, NCAPG2, UTP25, DHX36, SLC35B1, GARS1, NSL1, SLC25A28, TTF1, RPS15A, MTOR, IGBP1, FAM120AOS, GET1, MAFK, RAD9A, DDRGK1, NUP85, NDUFAF8, CNOT3, RNF40,
STX18, CPA5, ERCC2, GALNT12, IRS2, HEXIM1, MIGA2, NR1D1, AKT1, NDUFB2, DDX47, NUP58, GRB2, TIMM22, GON7, ZNF335, PPAN, NDUFB8, TRAPPC3, GTPBP4, ORC4, PPP1R15B, DHX9, PSMD7, BCL2L13,
NOPCHAP1, DTL, NUP160, UPF2, BSDC1, ZNF511, WWTR1, GLRX5, TRMT112, SHE, WDR70, RBBP6, HCRT, DNLZ, BACE1, SNRNP200, PPP2R1A, SRP19, RBM14, PRRT4, OXA1L, PPIL4, POLE3, BTBD18, INTS10,
EMC1, SLC35A1, ARMH1, TTC27, CFAP144, ALG14, GRM8, DIS3, LAMB1, DPM3, BTBD6, AARS1, SCFD1, TM9SF3, RABIF, SOX2, PPP4R4, FAM43A, AGMAT, SLIRP-OT1, ZRANB1, PDZD7, TPR, NPLOC4, ANKLE2,
LTV1, PLEKHH3, DPH2, RANBP2, CPEB3, RBM33, SCRN2, NEDD1, CDAN1, FOXL2, PABPN1, MRPS35, TTC24, UBE3C, TTC19, RPL10A, PRP4K, AMN, NR2C2AP, MMD, FOXK2, EXOC7, SGSM2, BUB1B, SPTSSA,
TANK, NAE1, GCH1, SMNDC1, HAPLN2, MED27, CTC1, SKA3, BUD23, DHX16, ITGA2B, TRIM37, EZH2, TEDC1, ADAMTSL4, PRPF3, MATN1, ROPN1, DCTN5, NDOR1, C2CD4D, EIF2B4, PFKFB4, GEMIN5, PRPF8,
TRIM16, SCYL1, CPSF1, NMT1, CIAO3, CDC20, EIF3B, MAGEF1, CSTF3, ATP6V0A4, COL27A1, SIGLEC8, GNRH2, CNFN, TRPT1, SMC2, DDX56, COA3, DUSP3, AP4B1, TANGO6, ZBTB35, CHAF1A, USP8, EXOSC2,
HDAC3, FAM107A, GTF2A1, SAMM50, PARP3, MNX1, MED28, RHOA, PREB, ERCC4, CENPT, ATP6V1C1, EXOSC1, PSMG1, GAS2L2, PRPF4, NUP155, GAR1, RIT1, MAD2L2, HEATR1, PRDX6, CCNK, KRT36, LRRFIP1,
GOLGA2, ZKSCAN2, MCM7, RPP38, LMTK1, RAD51AP1, C19orf25, ENDOG, SMO, ASCL1, METTL14, YY1, LAMTOR2, PHF12, RBBP4, TCL1B, DSCC1, PLSCR2, MRPL9, SRPRA, ENDOV, MAP3K11, MARS2, TMEM278, DNMT1,
CENPX, ELOVL6, ANKRD13B, PSMB3, BCKDHB, PDRG1, ATRX, ZNRD2, KRTCAP2, PSMD13, MIOS, ABCF2, ANAPC11, ING3, DND1, RPL8, SLC26A6, ACAT2, TBP, GLE1, ANAPC2, EHMT1, PPME1, OTX2, TGM2,
OR9K2, PECR, TUBGCP6, HEMK2, IGLL1, ARFRP1, SUDS3, USP34, PRKAR1A, PTPRF, OSGEP, NDUFAF3, LAGE3, TRAPPC8, MIEN1, RBM48, MASTL, SOST, MED30, PCDH19, BAHD1, IHH, TBPL2, PGBD2, CATSPERZ,
TBL1XR1, PRR35, ZER1, DDX59, PCYT2, ANP32E, SMYD2, POLR1E, ABCA7, HTATSF1, CDKL1, BCL2L1, RSL1D1, PADI2, TAF12, KPNA2, GNL3, ZBTB3, ZNF786, TIMM50, IFRD1, TARS2, TIMM23, TAS2R3, BNIP2,
WBP1, EPOP, KAT2A, RPP25, ADAMTSL2, ZNF213, DDX54, GTF2A2, BRD8, NUDT21, COA7, ARFGEF1, NDUFC2, CNP, CERCAM, DDX50, TMUB2, PTBP1, TRNAU1AP, EIF3D, BRF2, FEM1B, ORC1, DDX5, TEF,
VSTM2L, TMCC2, TKT, AGK, ASIP, SALL1, ATP5ME, TRMT61A, RMND5A, NPEPPS, BORA, ENO2, LENG1, TUBGCP5, ZNF783, WNT16, HUS1, DARS1, WDR38, PINK1, RPS4X, LHFPL3, NUP153, TBCE, DHRS7B,
NIF3L1, PI4KB, MRPS30, MRPS23, RMP24, SEC16A, MTFMT, GET4, NUP205, SPAG9, RHBDL2, MRPL12, TLDC2, TMEM132E-DT, C1QC, KCNE4, WBP2NL, RPS18, TLCD2, HAUS1, MRPL20, NUDC, DNAJC25, HOXB5, BRAF,
CARMIL1, POU1F1, THAP12, UFC1, COX4I2, DNAJA3, MAGEH1, SEM1, RBBP8, CPED1, KDM7A, CDK4, MFAP1, MRPL4, SKIC8, GGPS1, RAD51D, RPF2, ECD, PSMD6, SRRT, NAIF1, TLR9, FBXO5, CNOT2,
TRAPPC10, TMED2, VPS33A, CACUL1, PAWR, SERPIND1, C14orf119, INTS15, SEC13, PRSS56, ATR, ASTL, RNASEH2C, TRRAP, KLRG2, PON1, CCDC17, LAMP1, ATRNL1, POLR1F, TNIP3, PDCL, ILF3, RPL19, MYCBPAP,
UBE2H, RAD18, CHEK1, PROC, SENP8, PPP1R10, DCDC2B, MLX, DNAJB6, TBC1D21, UBL5, NME2, ZNF830, MTREX, CRYBG1, HARS2, DPH1, UTP6, MMP15, ZNF251, PDCD6IP, PMVK, DDX42, MYBL2, DEDD2,
ZMAT2, TRH, TSPAN4, IBA57, TERF2IP, BCAS2, UBA6, CHMP7, NACC1, MGAT5B, PUS1, CYC1, BPTF, URB1, MLST8, RRM2, ST8SIA5, ACOT2, CNBP, AGBL2, PPP6C, RAC1, DNAAF2, NAA15, ZMYND8,
MRM3, CCDC28A, CLEC2L, SMKR1, PIK3IP1, HSPA4, GSPT1, KRCC1, FBL, KIF20A, MARVELD3, MSI2, GDAP2, MRPS11, TIMM29, PSMG4, MARS1, PAMR1, GPRC5B, PNKP, SPON2, C12orf57, PRKRA, MRPS15, PFDN5,
ALG12, ACYP2, MKLN1, CDK12, RBMX, USH1G, RPLP1, SOS1, CITED2, NDUFB1, NDUFB10, CATSPERD, TAS2R38, IMPDH1, SYNGR3, FAM229A, ADAP1, LINC02875, SPC25, IGSF3, DLX6, RFC1, POLE, CRK, ARIH1,
UBE3D, RPL11, LEPROT, VRK1, MANF, HMGCS2, BCL2L11, GARIN1A, DIAPH3, HEXD, ATP6V1G1, EXOSC9, ZNHIT3, UNC45A, NDUFAF5, KIF7, CDC73, INKA2, NUP43, LCK, RPL9, PUM1, TRAM1, NOTUM, SETD3,
EFCAB10, PXMP2, CCDC107, RAP2B, TAF6, TEFM, ATP6V1D, RIOK1, MROH2A, ABCF1, NCAPH2, WDR53, PNO1, PSMD2, C1orf216, DDX24, SF3A2, BAP1, ZBED3, SAT2, RPL35, CENPI, E4F1, GJD3, FKBPL,
DLX3, BMP4, RCC1L, NOL3, KCMF1, TM9SF4, NR0B2, CNST, RAN, DHX38, MCM5, MCCC1, SNX4, CASP16P, EIF2B3, EIF3L, NSRP1, AUP1, DDX21, AWAT2, FANCI, CYFIP1, SETDB1, HEATR6, SRF,
RAPGEF1, C2orf66, KRTAP13-4, RBM47, MRPL45, ARMH3, IFT122, LHFPL4, RBM17, UTP15, DMAP1, UFD1, TOP2A, HSPA5, ALDOC, ZNF16, RND2, CBX2, HSPB9, WDR3, NAA20, NEMF, CTHRC1, HSPA1L, ENPP7,
CS, RBM39, PLK4, HMOX2, OR2G6, PRPF31, MB, WDR82, DECR2, PFDN6, NOM1, MYZAP, TLCD1, HM13, COG8, AFG2B, RAB33B, MDS2, ANKRD36C, PUM3, PPP1R8, MEPE, DPF3, CALML6, CKAP5,
SLC6A12, PHB1, COPS2, CLEC4D, CRAT, WFDC10B, AQR, SNAPC4, RFWD3, NUDT4, TCOF1, LCN2, THOC7, RPAP1, TUBGCP4, SLN, CLEC3B, KHDC4, NDUFB7, FRAT1, YTHDF2, C20orf144, ACSL3, DHX35, MRFAP1,
CORO6, OLIG2, IQCC, SF3B4, SLC30A7, HECW2, ATP5PB, TAP2, CNOT9, NIPAL2, ALG5, BDP1, MMS22L, FOXM1, RPL38, ISCA2, KANSL2, LMNB1, SAC3D1, PTRH1, FAM43B, CSTB, LEF1, SLC32A1, MS4A7,
ECPAS, MRPS17, SMAD3, DCTN4, TAF10, SRD5A3, FRRS1L, BCAR3, SEC11A, MED8, RNF213, CZIB, GOPC, SPRTN, NADK, DDTL, NAA50, KLF16, AAR2, HSD17B11, SIN3A, SAMD12, DHX30, CRCP, PRR30,
CIB3, SRP68, RPP38-DT, DHX8, KRI1, OVOL1, CFAP45, C1orf162, PTGES2, GOLGA3, CACNG4, GLUL, SF3B2, AFG2A, ELP2, MRPS18B, FBXO43, GTPBP2, VPS39, TRA2A, GAS8-AS1, LHX6, NUP88, QSOX1, DLX2,
RMI2, ACADS, PSMA3, RIOK2, LRIF1, KDM1A, DOLPP1, PPP1R12A, UQCRC1, MTPN, ANKRD40, DET1, SEPTIN7, RBM12, IPO7, NIP7, RNF212, MARVELD2, SRARP, RPS11, SNRPF, SAMHD1, USPL1, TCF7L2, VMP1,
SCAND1, SNAPC5, ZNHIT2, TH, LRRC3C, DSN1, VPS41, EXOSC3, CNIH2, GPATCH1, LBH, UQCRH, STAM2, ZBTB43, UHMK1, GRWD1, JUND, DPPA5, MCMBP, MRPS9, UBE2J2, CRIPT, GRHPR, TTK, PEX6,
RAB40B, GINS4, PPIL2, MOAP1, NGDN, RABGGTA, TNFRSF18, MYO18B, RASD1, ZFAND1, RAC2, ZBTB11, VOPP1, PIGS, RBFOX3, POLG, PPP4C, ITGB1, EMC2, SLC25A4, PPA1, ADRA1D, TNFRSF13B, MTHFD2, RPS29,
TAF1, RBM19, BTF3, CUL7, C17orf67, HMOX1, WBP2, TMEM245, FARS2, S100A3, FOXJ3, HCFC1R1, CCDC43, EIF2A, PAGE4, SBSPON, GDPGP1, GALR2, ABRA, IQSEC1, PSMC3, NFIB, H1-4, TNXB, TOP3A,
DNPEP, OSTF1, RAD1, PYGM, CCL17, CCDC86, RAB8B, CHAMP1, TMEM179B, HOATZ, MED26, PDE4C, MED22, GUCA2A, RALGAPA1, DNA2, DCTN6, OR6B2, AASS, GCNT7, WDR6, ZNF574, RPE65, GPR31, NOL8,
IL3, ZNF598, MTSS2, NME9, PGAP3, GAPT, FAM20B, CHRD, TMEM184B, GPN3, SIPA1, SYNGR4, SMG5, ACAP3, BOP1, TMEM74, KCNJ16, RFT1, MRPL33, AGR2, CYBRD1, SLC6A9, VMA21, SLC38A6, SRPK3,
NCBP2, NBAS, CD40LG, TJP3, INTS1, MYO9A, FBLIM1, FREM1, TAF9, CCDC136, PACS1, PTPN11, PHYH, DEFB124, LRRC75A, KIF22, RFC3, SDAD1, SMG7, RPLP2, ACTL7A, MAP1LC3A, MARCKSL1, MTA1, SYF2,
RIOK3, TAS2R13, MS4A4E, MARCO, EIF4H, ELAC2, IKBKB, TUBE1, DAB2IP, KCND2, NAP1L5, DGKD, C16orf90, KDM8, H1-5, WARS1, SHQ1, COX15, UGT2A1, HAUS8, ARFIP2, SERINC4, SUGT1, PIP4K2C, MARVELD1,
IGFBP6, CPT2, ANAPC10, CRYGB, KLHDC8A, TMEM70, LRRC37B, EBNA1BP2, REPS1, SH2D5, FAM161A, RAB10, RAB29, ORC2, APC, YWHAG, TNNT2, GID4, ZNF660, HEY1, UNC50, PSMD12, PLA2G2D, POT1, DNAAF10,
CEPT1, CT83, POLR2G, DDX19A, NUP98, NOP9, CD300E, PRND, CDKN2AIP, CCL1, FABP3, SMARCD1, DUSP28, NUDT8, SLC30A5, MTFP1, TESK2, RAD21, SMARCD2, KARS1, SAA4, RBP7, TMEM150A, PMP22, GPR156,
TBL3, SPR, PIP5KL1, XRCC3, RBM43, CPA6, MAPK8IP3, EIF4EBP2, RPL15, MRPS2, TMEM52, NDUFA1, CUL2, GTPBP1, TTPAL, HLA-DPB1, C1orf52, ADPRHL1, OBSCN, DHX58, SNRNP40, ARMS2, USP7, CSNK1A1, BICDL2,
KBTBD12, WFDC5, EIF4E, RNMT, ESS2, PLA2G4F, FAM50A, SLC25A39, OTOS, HNRNPK, FABP7, DNM1L, DUSP14, POLRMT, SEPTIN8, SP7, COPS5, ADAM11, YWHAB, DNAJB9, RHCE, TXNRD1, VPS36, ABHD10, RAD21L1,
NDUFA10, GATAD2B, NOP10, SAMD14, TIMM44, SMIM1, RAB6B, TBC1D22A, NUDT16L1, TSC22D1, CEMIP2, C9orf152, OR6N2, OR1Q1, SLBP, PRIMA1, NR6A1, GOSR2, HOXB4, TSPAN12, PRDM15, ZEB2, WDR83OS, OASL, GTF3C3,
CABIN1, CNNM4, TBCA, MIA3, TNFRSF17, LDB2, YDJC, SP9, LSMEM2, VAT1, USP32, SMTN, SPHK1, INAFM1, USP48, TMEM217, LYRM7, INMT, LRRC4, SEC61A2, SYCE2, PSMD10, KCNH4, CCT5, MYBPH,
CCDC181, PRKAR1B, CFAP298, NDUFB6, CD274, PRLHR, B3GNT5, MRPL27, MRPL46, PIGV, CD2BP2, ATP5MC2, H3-4, FRAT2, NCAPH, ESYT2, PRR4, ATF7IP2, KIF14, TRIM32, NKAPD1, ETV4, TRIM23, CGRRF1, ATP5MG,
CAPN9, PRELID3B, RPS6KL1, VWA5B1, CCDC71L, TSLIG1, INHBA, PYCR1, HSD17B12, MRPL44, NECAB3, BTBD19, ZNF345, NUF2, ZMYND11, MACROD1, ATF1, TXN2, WDR1, PYGL, S100A1, ALYREF, ART5, SMCP, CDC42EP2,
SLC31A2, CORO1C, DUS4L, SHOC2, RNASEH2B, OR2L5, FOXJ2, EFNA4, LCMT2, CDC25B, HIRA, TINAG, DOC2A, GET3, SNRPD2, ALKBH2, OSTM1, ST6GALNAC2, PLEKHG6, ADAMTS4, FOS, SPDYA, C7orf25, SNX6, MBOAT1,
EIF3J, ACTG1, DLD, GYG1, TMEM119, LARP4B, OR2H1, STK3, FAM47E, LURAP1L, TMEM161B, SNHG28, NFASC, SEPTIN9, CNTFR, ALKAL1, ATP13A4, LHB, KYAT1, IGSF9B, RBM15, TTLL6, ANKRD52, MAML2, TMIE,
MED4, HBM, MON2, TOMM22, PGLYRP4, GPS2, SYMPK, CACNG5, MBLAC1, CAAP1, CDC42SE2, SLC25A31, PLAC9, BLTP2, GMEB1, SCYL2, GORASP2, DESI1, SRPK2, HAND2, HJV, CYP26A1, CARD17P, CMSS1, STEAP1B,
FGD2, DRD5, NKX6-1, IQGAP3, GABBR1, CHTF18, RPS9, SFPQ, INO80, ITIH1, AKNA, PLA2G7, NHP2, MED17, ASB16, GJB5, ATF3, VEGFA, TOPORS, ANKRD33, TMEM97, DR1, UQCRQ, ASRGL1, TFAM,
TMT1A, INTS3, KCTD14, CNOT6L, PSMD4, MZT1, GMPPB, ZBTB48, ZNF878, FAM229B, NHLH1, GPR176, COIL, MSANTD3, MIIP, FBXO41, VPS13D, ARHGEF10L, SNX14, ETF1, KDM4C, LEMD2, B4GALNT3, HIC2, IL12RB1,
H2BC26, PAOX, UHRF2, TSEN54, CDK10, LACTB, LSM4, PIK3C2B, RPLP0, GTF2E2, MRC2, BNIP1, ZDHHC19, WDR26, RAB1B, INTS2, SLPI, WNT7B, PGK1, ZBTB34, MECR, OR51D1, ABCA8, DPP6, C19orf38,
HNRNPA3, SPESP1, SCO2, NELFA, POLR2B, UNC119, CYP51A1, ATP6V1E1, SNAPC3, USP37, CXCL17, KRR1, LARP1B, SPATA46, SYNGAP1, RSAD1, OR10X1, MDH1, KLC1, NYNRIN, PSMA2, SNX22, S100A6, LMO1, BCL2A1,
RNF185, P2RX2, RHNO1, ZC3H3, MTO1, UMPS, HNRNPR, CWC22, SYCP1, RFX3, AKIRIN1, TIMELESS, ECI1, PAQR6, FYN, DPM2, UBP1, SPTBN5, EID1, RETREG2, EIF1, FGF5, NEMP1, DNPH1, MRPL43,
BTAF1, RABGAP1, WDR25, ATP7A, SLC33A2, CA1
